# CDC42SE1

Organism: Homo sapiens
Source: CM4AI KOLF21J CRISPRi Gene Perturbation Atlas, Harmonizome

Up-regulated genes (225):
ADAP1, ADO, AIFM2, AMH, ANGPTL3, ANK2, ANKRD55, ANKRD60, ANP32B, ANXA8, ASB12, ASCL3, ASIC4, ATP11A, ATP6V0D2, BCL2L15, BCO1, BNIP5, BPIFB1, C14orf119, C15orf62, C1orf141, C1QTNF9, C2orf78, C3orf80,
C5AR2, C6, C8orf48, C9orf50, CA4, CA6, CALHM5, CALR3, CAPN9, CCDC149, CD1C, CD22, CD6, CELF3, CFAP65, CGB7, CHRNB2, CIB4, CIMIP2C, CIMIP3, CIMIP6, CIROP, CLPB, CLYBL, CNNM2,
CNNM4, CNOT11, COXFA4L2, CREB3L3, CRYGA, CYP26C1, DDHD1, DDX53, DESI1, DLGAP5, DLX5, DNAH8, DOP1B, DQX1, DRD1, EDEM2, EFNA4, ELOA2, ENO4, EXOC3L1, FAM120C, FAM167A, FAM78A, FBXO39, FITM1,
FMR1NB, FPR2, FTSJ1, GAK, GALNT15, GAS2L2, GLYATL1B, GOLGA7, GPR155, GPR26, GPR6, GSTT2B, H4C14, HCRT, HEPACAM, HHATL, HIGD2B, HMGB4, HP1BP3, IGIP, IMPG2, INSYN1, IQCF3, IQSEC3, IRF2BP2,
ITGA8, ITGB3, ITPR2, JDP2, KCND3, KCNJ1, KLK6, KRTAP8-1, LDHC, LGSN, LHFPL7, LMOD2, LRRC61, MAGEB1, MARCHF11, MB, MC4R, MDFIC2, MLC1, MOS, MS4A8, MSANTD3, MTDH, MTPAP, MYCBPAP,
MYT1L, NAA80, NOTUM, NPIPB8, NRN1, NUF2, ODAPH, OGFOD1, OOSP1, OR13G1, OR2AJ1, OR51B2, OR51I2, OR9H1, OXGR1, PACSIN3, PCDHB11, PCDHGC4, PEPD, PHOSPHO1, PI16, PITX2, PLA1A, PLA2G2C, PLCL2,
PLIN5, POSTN, PRDM16, PRKAG3, PRM1, PRSS21, PRSS57, PSCA, PXT1, QRFP, R3HDML, RASSF6, RBM23, RBM34, RETNLB, RFPL3, RHAG, RHNO1, RHOJ, RNASE9, RNF111, RNF227, RORB, RS1, RTL9,
RUFY4, SAMD5, SCML4, SDSL, SERPINC1, SFTPA2, SLC9A3, SLITRK6, SMIM23, SMLR1, SNX19, SOST, SPACA3, SPC24, SPINK9, SRMS, SSMEM1, SST, SVOP, TAP1, TAS2R19, TBC1D22A, TBC1D3B, TCEA3, TEX12,
TGM7, TM4SF1, TMEM212, TMEM271, TMEM33, TNFRSF19, TOE1, TREML1, TREX2, TRIM15, TRIM50, TRIM77, TRPM8, TTLL5, TUBG2, TYROBP, UPK3A, WFDC6, XCL2, YBX3, ZACN, ZIC4, ZNF2, ZNF804A, ZSWIM1
